Organism: Mus musculus
Source: Enrichr library Gene Perturbations from GEO
Set type: genes differentially expressed after knockdown, knockout, mutation or overexpression of the named gene
Resource: http://www.ncbi.nlm.nih.gov/geo/

Up-regulated or higher (301):
Irf1, Rars1, Il4ra, Ybx3, Samhd1, Ppa1, Atp6v0a1, Msn, H3f3b, Prr13, AI607873, Actg1, Inpp5b, Rnf149, Ccl12, Atp6v0d1, Cbfb, Fgl2, Psma4, Igf2bp2, Elavl1, Pnp, Pim1, Psma2, Trafd1,
Cd164, Pomp, Ier3, Ltb4r1, Dck, Anxa5, Zfp703, Immt, Psmb10, Cdkn2d, Pgam1, Tm2d2, Mmp12, Il1rn, Npy, Rap1gds1, Gapdh, Iigp1, Csf2rb, Snx2, Angptl2, Tgtp1, Lgals3, Anxa2, Mrc1,
Efna3, Tor1aip2, Tubb6, Fcgr2b, Midn, Pira13, Tspo, Copa, Eif1a, Kcnn4, Slc31a1, Tpm4, Slfn2, Ogfr, Txnrd1, Myd88, Apbb1ip, Mcoln2, Ly6e, Ube2n, Ywhaz, Rrbp1, Rab5c, Pak1ip1, Slc3a2,
Pcna, Atp6v0c, Ptpn1, Cebpb, Cndp2, Ggta1, Ranbp1, Ifi202b, Ell2, Susd6, Rin2, Timp1, Rnf19b, Ifi211, Tlr6, Krt36, Basp1, Ly6a, Ppp1r18, Cd53, Smpdl3a, Tle3, Tagln2, Il17ra, Slc7a5,
Cyfip1, Stx7, Ccl8, Nomo1, Calm1, Zfand5, Ctsb, Lyz2, Uba7, Psma6, Mt1, Hif1a, Irgm1, Eif2s3x, Pkm, Capza2, Ywhag, Jarid2, Lgals9, Ppp3r1, Eps8, Ifit2, Ccl4, Erdr1x, Tec,
Ccr1, Pcbp1, Ndrg1, Vcan, Psmc6, Pla2g4a, Azin1, Coro1c, Anxa11, Hmox1, Klf6, Lilrb4b, Anpep, Clic4, Fcgr1, Cyrib, Tuba1b, Snx5, Tff1, Snx10, Ifnar1, Snrp1c-ps2, Ly6c1, Tap1, Plk2,
Marchf5, Il6st, Polr2f, Zfp36, Mt2, Mapk6, Ifi47, Plscr1, Anxa3, Sypl1, Cytip, H2-K1, Csf2rb2, Emp1, Snu13, Cfl1, Nampt, Lrrc59, Rab11fip5, Slc39a1, Txn1, Morf4l1, Lilrb4a, Txnl4a, Tnfrsf1a,
Itgb2, Socs1, Aldoa, Msr1, Nsmce1, Tapbp, Ubc, Pgk1, Arf1, Gbp3, Snx1, Slc2a1, Gja1, Enpp1, Tmsb10, Shisa5, Anxa1, Mpp1, Psme2, Vav1, Atf4, Tax1bp1, Atp1a1, Ifitm3, Snx6,
Tuba1c, Tpi1, S100a10, Vmp1, C9orf72, Ssr3, Irgm2, Stx12, Prdx1, Fxyd5, Ifi35, Grina, Gbp7, H2-K2, Sh3gl1, Por, Ifi204, Ccl2, Xdh, Ptms, Litaf, Pstpip1, Pfkl, Gabarap, Hsd3b7,
Pdk1, Skap2, Stat3, Psmb9, Irf7, AW112010, Igtp, Mdfic, Htt, Stat5a, Apaf1, Gbp2, Eno1b, Ctsz, Lasp1, Manf, Ctsa, Wdr1, Gadd45g, Sdc4, Bid, Ccl9, Mrpl52, Ifi27l2a, Hspa5,
Id2, Ifi30, Rnh1, Casp1, Itgb1, Ocel1, B2m, Ccl7, Psma3, Gm7367, Cd63, Fabp5, Cltc, Cxcl10, Psmb8, Stat1, Adam9, H2-Q7, Glrx, Atp6v0e, Bzw2, Actr3, Dnaaf10, Ch25h, Mrpl30,
H2-D1, Atp6v1g1, Arg1, Flot1, Gbp2b, Slc12a7, Dab2, Morf4l2, Pirb, Esd, Hspa8, Tmed10, Ifitm6, Ctss, Ldha, Ifit1, Lgals3bp, Casp4, Selenot, Arhgdia, Spp1, Apobec1, Psmd3, Saa3, App,
5031439G07Rik

Down-regulated or lower (299):
Btg2, Rps6, Rps27rt, BC005537, Abcg1, Rps28, Sec61b, Myl12b, Adcy7, Arfgap2, Tkt, Hmgn1, Ptov1, Myh9, Cd9, AF251705, Cd48, Cox6a1, S100a4, Fermt3, Cox7a2l, Itgav, Hk1, Ccr2, Gna12,
Rpl27a-ps4, H2ac6, Nop10, Clptm1, Hnrnph1, Rps26, Sumo3, Atp6v0b, Lst1, Ctdsp2, Unc93b1, Rps24, Glmp, Laptm4a, Pon2, Fdps, Prpf8, Rbbp4, H3f3a, Npm1, Rps15a, Uqcrh, Sun2, Dazap2, Arhgap45,
Itm2c, Bri3, C5ar1, Xpr1, Rmnd5a, Sema4d, Uqcrb, Idi1, Trp53inp2, Tnfrsf1b, Adgre1, Aamp, Rps11, Snrpg, Pcyox1, Serinc3, Nherf1, Btg1, H2az2, Crip1, Rabac1, Sirpa, Sh3bgrl, Rps10, Cyb5r3, Rtn4,
Ldlr, Ctsd, Erp29, Rps19, Folr2, Use1, Uqcr11, Ywhah, Actb, Cxcr4, Ptpn6, Ncbp2as2, Lgals1, Fads1, Lamtor4, Clk1, Snrpb, Slc25a4, Syngr1, Sod1, Dnase1l1, Elob, Pdxk, Gsn, Rpl19,
Cst3, Akr1a1, Atp5f1a, Coro1a, Ugdh, Rpl3, Sesn1, Cd14, Sf3b5, Cacul1, Eif2s3y, Dhrs3, Trim28, Pmp22, Dscaml1, Ndufa7, Sptssa, Eef1a1, Gdf3, Lrp1, Rpl34, Ptma, Rnaset2a, Gm15772, Ran,
Maf1, Laptm5, Ndufb5, Ppia, Cpt1a, C1qa, Sdhd, S100a13, C1qb, Apoe, Cd72, Chd4, Dennd5a, St8sia4, Rps3a1, Stmn1, Asah1, Ybx1, Gas6, Atp1b3, Cdc20, Cebpa, Ahnak, Rps2, Prkar1a,
Rpl7, Rnf10, Ubb, Ncf2, Ppib, Idh1, Rpl10, Necap2, Rplp1, G6pdx, Pls3, Ly86, Mrfap1, Rpl7a, Rac1, Ctsl, Acaa2, Ckb, Rps16-ps2, Qars1, Rxrb, Uqcr10, Man2b1, Hsd17b11, Apoc2,
Arpc3, Rpl8, Hsp90ab1, Rnase4, Rpl6, Vamp8, Rpl13, Igf1, Rps5, Csf1r, Serpinb6a, Rpl23a, Acadm, Rpl28, Lta4h, Gk, Ypel3, Tmed4, Plp2, Rpl5, Tmem234, Rpl36, Macf1, C1qc, Micos10,
Rps23, Cox6c, Rps27a, Atox1, Fth1, Lpl, Mapk14, Atp5if1, Plxnb2, Snx9, Slc27a1, Gm2a, Atp5mj, Abcd1, Slc66a3, Lmo2, Arpc4, Eef2, Serp1, Calm2, Sdhb, Cox7c, Gnai3, Jtb, Tmem43,
Rpl41, Rps7, Tmsb4x, Npc1, Grcc10, Sem1, Hspa1b, Cyb5a, Creg1, Colgalt1, Myo1f, Lrch4, Sgk1, Epn1, Ptpro, Sqstm1, Rack1, Snx4, Ehmt2, Dstn, Mxd4, Stab1, Gdi2, Socs3, Znrd2,
Pabpc1, Cap1, Plin2, Rps18-ps6, Rgl2, H2az1, Tpt1, Smim14, Abcc3, Tyrobp, Taldo1, Rplp0, C3ar1, Rpl18, Rps17, Rpsa-ps10, S100a6, Aldh2, Pld4, Higd2a, Lamp1, Irf5, Gsto1, Tmem38b, Dbi,
Prkcd, Ccr5, Arhgdib, Rac2, Slc6a6, Gm6570, Rsrp1, Rpl10a, Itm2b, Rpl37, Rpl27a, Lipa, Rad21, Npc2, Pcbp2, Gm11353, Emp3, Rpl21, Akr1c13, Atp5f1e, Lyl1, Ptp4a2, Gm11847

Gene set: Socs3 KO mouse GSE411 sample 2456
Study: GSE411
